IGFBP6
Homo sapiens, CM4AI KOLF21J CRISPRi Gene Perturbation Atlas, Harmonizome

Up-regulated genes (227):
ATF5, SAMD1, TACR2, SPINK9, MYH13, CPSF4L, SFN, TUBE1, TTBK1, SLC22A10, OR10A2, FAM241A, H2BW2, TNFRSF13B, TWIST1, SHD, EMC1, LILRB4, GAL3ST2, RAPSN, ZNF347, OR2D2, CLDN16, SLC22A25, GOLGA8J,
OXT, CH25H, CASP7, CHRD, LONP1, ARL14EPL, OR52N4, MYOT, OR9Q1, GALNTL5, LAMB4, HMX3, WDR38, NOTCH2NLR, OLFM4, DNASE1L3, CCL27, ASB10, SCIN, CPA2, ADAMTSL2, DIP2A, CLCA2, LY6G6F, EAF2,
ZNF541, SSTR5, PIGG, OR8D4, STAP1, SNTN, TAS1R1, LMOD3, PTCHD3, TEKTL1, TUBB1, CD79A, GABARAP, ATP5MGL, TBC1D3B, RNASE11, KLHL41, SAMD9, F2RL2, TRIM75, FRMD7, IL1R1, GATA2, WDR97, TRPM8,
TKFC, RASGEF1C, SMIM45, SDSL, TCIM, SPATA31F3, SLC7A13, SIRPB1, CCDC166, SMIM41, RASSF6, CDK5R2, ISL1, ZNF441, VGLL1, EPPIN, ODAPH, CRYBB3, PLB1, RPS6KA3, MAP3K19, ANAPC11, SPDYC, CMC2, GTPBP6,
GLRA3, FAM237A, SH3PXD2B, MRPL34, LTF, TRIM63, TECRL, RNASE10, ARL14EP, COXFA4L2, RNH1, IL5, KLHL31, TCAP, KLRF1, CRCP, LY6G6C, F2, KISS1, C8A, TSPAN19, TOP3A, SERPINC1, RNF227, ISM2,
NKX6-3, FOXD4L5, INSRR, MYOM2, ZNF366, CXCL11, ALPK2, CSTA, MAFK, HAMP, MMP12, SSTR1, GJB1, ESPNL, GIPC3, SERTM2, MAGIX, TMEM119, RNF222, DMTN, FGF21, FGF10, RGS21, TEKT5, NXF3,
ZGLP1, GARIN1A, CD300LG, NPC1L1, SUFU, LOC122455340, CCDC81, TRIM77, NMBR, VWA7, POLR3C, SPOUT1, ISL2, SLC25A47, ELOA2, H4C14, BOLL, SIM2, GHSR, PCDHB4, OLIG3, GGT1, TTLL9, TNFRSF19, POF1B,
IL17REL, SH2D1A, FAM240A, EXOC6, NOAZFP, PCDHGC4, KIAA1755, TCF3, BOP1, FTSJ1, SLC38A3, FSHR, SLC46A2, LRRC31, DEXI, FGF5, HTR2A, ELAVL4, CTAGE15, SPINK13, TCF21, RGS8, GNG8, TBX3, OSTN,
ALDH3B1, PRRT4, DNASE2B, LY6L, SRGN, CALML5, MS4A4E, ROPN1B, HSPB9, TPRX1, C1orf162, AAGAB, SCG2, MAS1, SLC4A1, PCDHGB5, TRPM1, OR56A5, OR51B2, VN1R2, DDN, PRSS55, WWC1, FOLR1, BMP6,
PLAAT4, DYTN
